# Lumateperone (tosylate)_SW 1271

Organism: Homo sapiens
Source: Harmonizome dataset Tahoe Therapeutics Tahoe 100M Perturbation Atlas
Set type: drug perturbation
Association: gene-drug perturbation associations by differential expression of gene following drug perturbation
Measurement: gene expression by RNA-seq

Lumateperone (tosylate) perturbation in SW 1271 cell line (Tahoe Therapeutics)

Increased expression (100):
FNDC3B, SMAD3, CD44, PRKCA, ERO1A, CRIM1, FTH1, PALM2AKAP2, FMNL2, BCAR3, SLC38A2, SVIL, NR4A3, ARHGEF12, ATP1B3, RERE, HIVEP2, ANO6, GBE1, ASAP2, ZSWIM6, SIK2, SMYD3, PACS1, HSP90AA1,
TRIO, NCEH1, FMN1, AKT3, MYH9, YAP1, POTEF, OXSR1, JARID2, ASAP1, UACA, PHLDB2, ESYT2, JMJD1C, KMT2E, PITPNC1, KIF5B, ARL15, TOP2A, IQGAP1, APLP2, PRELID2, PLOD2, CPNE1, CENPF,
PRC1, CD59, ABTB2, ATP2B1, ATXN7, MKI67, CKAP5, SEPTIN9, STK24, SPTAN1, WWOX, DPYD, BICD1, ERRFI1, SEMA3C, NSD2, ARIH1, LATS2, UGCG, ACTR2, MED13L, EEF1A1, CUL3, MKLN1, SHB,
ECT2, CHD7, TBC1D5, SGO2, UTRN, TMED2, GNAQ, CCDC50, TJP1, MBNL2, INTS6, ANKH, RNF217, STEAP3, ASPM, VCL, FBXO38, RNF145, TMEM245, DNTTIP1, RAB3GAP2, HP1BP3, ITFG1, EXT1, PICALM

Decreased expression (100):
- ZC3HAV1 (zinc finger CCCH-type containing, antiviral 1)
- GAPDH (glyceraldehyde-3-phosphate dehydrogenase)
- HSP90B1 (heat shock protein 90 beta family member 1)
- TMSB10 (thymosin beta 10)
- TPT1 (tumor protein, translationally-controlled 1)
- VIM (vimentin)
- HSPA5 (heat shock protein family A (Hsp70) member 5)
- LRRFIP1 (LRR binding FLII interacting protein 1)
- TAF1D (TATA-box binding protein associated factor, RNA polymerase I subunit D)
- TAS2R14 (taste 2 receptor member 14)
- AHNAK (AHNAK nucleoprotein)
- MT2A (metallothionein 2A)
- PNRC1 (proline rich nuclear receptor coactivator 1)
- SLC25A37 (solute carrier family 25 member 37)
- PTMA (prothymosin alpha)
- NF1 (neurofibromin 1)
- SERPINE2 (serpin family E member 2)
- SIPA1L3 (signal induced proliferation associated 1 like 3)
- ARPC2 (actin related protein 2/3 complex subunit 2)
- RIGI (RNA sensor RIG-I)
- CALM1 (calmodulin 1)
- RBM39 (RNA binding motif protein 39)
- ATG7 (autophagy related 7)
- LDHA (lactate dehydrogenase A)
- RAB7A (RAB7A, member RAS oncogene family)
- ANGPTL4 (angiopoietin like 4)
- PNISR (PNN interacting serine and arginine rich protein)
- ANKHD1 (ankyrin repeat and KH domain containing 1)
- GCC2 (GRIP and coiled-coil domain containing 2)
- SQSTM1 (sequestosome 1)
- HLA-B (major histocompatibility complex, class I, B)
- GOLGA4 (golgin A4)
- TM4SF1 (transmembrane 4 L six family member 1)
- HM13 (histocompatibility minor 13)
- AP3B1 (adaptor related protein complex 3 subunit beta 1)
- EIF1 (eukaryotic translation initiation factor 1)
- ITSN2 (intersectin 2)
- TPM4 (tropomyosin 4)
- PDCD6IP (programmed cell death 6 interacting protein)
- HDAC9 (histone deacetylase 9)
- DSCAM (DS cell adhesion molecule)
- RPL26 (ribosomal protein L26)
- SDC4 (syndecan 4)
- RAB1A (RAB1A, member RAS oncogene family)
- GOLGB1 (golgin B1)
- S100A10 (S100 calcium binding protein A10)
- CAVIN1 (caveolae associated protein 1)
- XRN1 (5'-3' exoribonuclease 1)
- NKTR (natural killer cell triggering receptor)
- RIN2 (Ras and Rab interactor 2)
- SEC31A (SEC31 homolog A, COPII component)
- ARHGEF28 (Rho guanine nucleotide exchange factor 28)
- SEMA4B (semaphorin 4B)
- TMEM263 (transmembrane protein 263)
- MAP3K5 (mitogen-activated protein kinase kinase kinase 5)
- GNAS (GNAS complex locus)
- DDX17 (DEAD-box helicase 17)
- ANKRD11 (ankyrin repeat domain 11)
- DYNLRB1 (dynein light chain roadblock-type 1)
- ITGB1 (integrin subunit beta 1)
- RBM25 (RNA binding motif protein 25)
- RPL35A (ribosomal protein L35a)
- HLA-E (major histocompatibility complex, class I, E)
- MED13 (mediator complex subunit 13)
- TAF15 (TATA-box binding protein associated factor 15)
- CAPRIN2 (caprin family member 2)
- AKAP13 (A-kinase anchoring protein 13)
- EGR1 (early growth response 1)
- RSF1 (remodeling and spacing factor 1)
- UBE2E2 (ubiquitin conjugating enzyme E2 E2)
- RICTOR (RPTOR independent companion of MTOR complex 2)
- PPFIA1 (PPFI scaffold protein A1)
- CTNNB1 (catenin beta 1)
- GPC5 (glypican 5)
- GOLGA3 (golgin A3)
- RBM27 (RNA binding motif protein 27)
- ERBIN (erbb2 interacting protein)
- HLA-C (major histocompatibility complex, class I, C)
- TNRC18 (trinucleotide repeat containing 18)
- RPLP2 (ribosomal protein lateral stalk subunit P2)
- ASPH (aspartate beta-hydroxylase)
- PRRC2C (proline rich coiled-coil 2C)
- TRPC4AP (transient receptor potential cation channel subfamily C member 4 associated protein)
- SF3B2 (splicing factor 3b subunit 2)
- IGFBP3 (insulin like growth factor binding protein 3)
- CBFA2T2 (CBFA2/RUNX1 partner transcriptional co-repressor 2)
- EIF2S2 (eukaryotic translation initiation factor 2 subunit beta)
- THSD4 (thrombospondin type 1 domain containing 4)
- ARFGEF2 (ARF guanine nucleotide exchange factor 2)
- UBB (ubiquitin B)
- SLC35F3 (solute carrier family 35 member F3)
- ARHGAP5 (Rho GTPase activating protein 5)
- HDLBP (high density lipoprotein binding protein)
- REV3L (REV3 like, DNA directed polymerase zeta catalytic subunit)
- SETD5 (SET domain containing 5)
- RPS6KC1 (ribosomal protein S6 kinase C1)
- LRCH3 (leucine rich repeats and calponin homology domain containing 3)
- LIMS1 (LIM zinc finger domain containing 1)
- UBR4 (ubiquitin protein ligase E3 component n-recognin 4)
- SP100 (SP100 nuclear body protein)
